Silenced gene: IDI1
Species: Homo sapiens
Database: CM4AI KOLF21J CRISPRi Gene Perturbation Atlas, Harmonizome

Up-regulated genes (320):
GREM1, ANGPTL8, OR51L1, HLF, ACER1, ARMCX5-GPRASP2, FAM90A26, TWIST1, WDR64, SIX3, TFF2, SURF1, GK3, GREB1L, OTX2, SHOX2, MAP7, SPDEF, SLC6A18, ATP6V1B2, SLC35F6, PAX3, LGI1, CTXND1, RYK,
FRZB, HK3, IL17RD, PRR15L, RAE1, TMEM72, CALML5, LIX1, CATSPERG, FEZF1, TMEM191B, SACK1G, IL22RA1, ANKRD62, PPP1R14A, EPHA4, SMPDL3A, IL21, ADAM15, NTF3, ASGR2, FZD5, SETBP1, CEMP1, KLHL6,
FOXG1, COL5A2, DSC2, TADA3, CYSLTR1, ENAM, IGIP, SREK1, MYO3B, MMP13, FREM2, UTS2, MGAT5, PCDH9, ARHGAP36, CROT, PTEN, TRPM3, GPRC6A, SCN2B, PALLD, CDH6, TRPM8, CADM1, DLK1,
ODF2L, LHX9, IGFBP5, SGPP2, LRRC52, KCNK15, ETNPPL, DAO, RSPH10B, SSTR2, MEOX1, MLLT3, DDAH1, RBP1, CATSPER3, LRRC4C, CDC20B, GABRR3, SDF2L1, FAM228A, GABBR2, MYBPC1, IFNL4, GSTM5, FGF16,
PPP1R14D, ZNF513, KLK12, RNF227, TNFSF4, SMPD3, PRG3, IGFBP6, CC2D2B, MAF, LRFN2, EPHB3, LKAAEAR1, ECM1, DLL4, SIRPG, CASP14, BLACAT1, ZNF250, MAGED4, NCCRP1, FGF8, OSR2, OLAH, C14orf180,
PAX2, PTGDR, LRRC63, PGM3, NXNL1, KIAA1217, E2F3, TBPL2, SFT2D2, PCDH17, FLACC1, PRKRA, GRHL3, OR4D10, RASGRF1, EPB41L5, TICAM2, RBBP8NL, RTN1, RNF130, RAVER2, KLHDC1, DCUN1D3, SP8, ITPKB,
FGFBP3, REM1, TBC1D12, PCDHGA1, CHD5, H3-5, MUC15, SPINT4, MYOT, SERPINE3, SIX6, GLI3, C1orf232, FGF4, FGF3, ZKSCAN5, APOL6, P2RY13, FAM167A, DNAAF6, PCDH8, CISH, SLC39A12, PPA1, SYTL4,
PLA2G4E, CFH, TTC36, CD1C, ELOVL4, UTP11, SCCPDH, SRGN, FBN2, GALR3, SHB, CSRP3, CIROP, SOSTDC1, DCLK3, TMEM219, SERPINA1, SLC16A8, ZNF503, KIAA0232, PRDM16, TMEM123, GFRAL, DEFB135, LALBA,
SHC4, ARHGAP21, PRTG, THYN1, TARM1, DLX5, AREG, RAB36, IL16, PSCA, METTL8, CGAS, VSIG2, SLC2A3, PTMS, DNAL1, LHX5, HHATL, SMOC1, DNAH17, LGALS2, MED8, ADTRP, SMKR1, ATP2B1,
TRPM1, NICN1, TTI2, ZIC1, H1-10, PCDHB14, C14orf119, TK1, MAPK11, GPX6, SDSL, BTC, ATP6V1G2, GPR132, NXPH3, GP1BA, SPACA5, PNMA5, UBQLNL, OR51A7, VSTM5, AKT3, ZNF33A, GATA6, BTNL2,
GPR101, FEN1, SLC10A7, TTBK1, MINAR2, UPK3A, VAX1, TNFAIP3, PTGER3, SOBP, ZNF331, DNAJB7, CLVS1, TBC1D26, PEAR1, MAEL, CRH, PLA1A, PPEF2, TG, ADRA2A, PLET1, LRRK2, GTSF1, SMIM11,
CEMIP2, RAC2, TMEM191C, ST6GALNAC5, LIM2, JDP2, GCM2, PSPH, CRHR1, MEIS2, FGF17, SERPINC1, RBM20, TMEM47, SPMIP10, SEPTIN11, PTDSS1, C11orf86, ID1, VSTM2L, PTCHD4, CFAP74, GNAS, EGFLAM, FBLN7,
ZAP70, RPL9, DPP10, RSPO3, ASCC1, SLC7A11, DGKI, TMEM97, RPL26, ACADL, OR6C75, KCNC2, BTBD9, OR6B1, BRI3, FRRS1L, ADGRG1, POGK, OR2A1, ZNF662
